Organism: Homo sapiens
Source: CM4AI KOLF21J CRISPRi Gene Perturbation Atlas, Harmonizome

Up-regulated genes (228):
A3GALT2 ACKR1 ACKR3 ACTL10 ACTL8 ACTR3C ADAMTS18 ADH1B ADIG AGO2 AGO3 AKR7L ALDH16A1 ALDH1A2 ALKAL1 AMIGO1 ANGPTL8 ANKRD2 APOOL ARRDC2 ARSI ASPA B3GALT2 B9D2 BMX
BTNL2 C1GALT1C1L C1QTNF9 C1QTNF9B C5orf52 CALHM5 CATSPER1 CBLN3 CBX8 CCDC13 CCDC83 CCL27 CCNB3 CD1D CES5A CFAP276 CFAP65 CHADL CIB2 CLEC20A CLEC4G CNR1 CNTNAP4 COL11A2 COL20A1
CPLX1 CSTB CSTL1 CTRB1 CTXND2 CXCR2 DBX2 DCST1 DCT DEPP1 DES DGAT2L6 DLK1 DMC1 DMRT1 DNAAF8 DNAH8 DNAJC27 DNMT3B DPPA4 DR1 DUOXA1 ELSPBP1 EPHA6 EPHB3
EPHB6 ERRFI1 ETFRF1 FAM178B FAM219A FAM229A FCGR2B FMOD FOXP3 FXYD2 FXYD3 GABRR3 GALR1 GATA5 GFI1B GLYATL1B GLYR1 GOLGA8M GPR83 GTF3C6 GYPE HBQ1 HECA HORMAD1 HSD17B2
HTR1B IL19 IL31RA IMPG2 IRAG2 IRGQ IRX1 ITGB7 ITGBL1 KCNC2 KCNK9 KCNU1 KLK5 KRTAP13-4 LGSN LOC124906892 LPO LRCOL1 LRRC43 LRRN4 LTBP4 LYVE1 MAGEB3 MAGIX MAST2
MGARP MICU1 MID2 MINK1 MPL MPP4 MRFAP1L2 MRPS28 MS4A5 MYBL1 MYEOV NACA2 NEURL4 NFIX NHERF4 NHLH2 NPHS2 NPIPA5 NPPA NRGN NSMCE3 NUDCD1 NUTM2D NXNL1 OR14A2
OR52B6 OR52E4 OR56A4 OR9H1 OSTN P2RX2 PAM16 PATL2 PAX3 PAX8 PCDH8 PCDHGA2 PCDHGC5 PDCD1 PF4V1 PFKFB1 PICALM PIERCE2 PLS3 PMCH PRCC PRDM7 PSMB2 PSMC3 PTPN20
RAB36 RAET1E RELN RIN1 RIPPLY2 RNF222 SCGN SCN2B SEPTIN11 SH2D6 SIAH3 SLBP SLC32A1 SLC6A2 SLC7A4 SMIM10 SMIM41 SMYD1 SNRPN SNTN SPDYE1 SPINK2 SRRM5 ST3GAL6 STAG1
SURF2 TAPBP TAS2R30 TCEANC TEKT5 THSD1 TLE6 TM7SF3 TMEM139 TMEM272 TMEM52B TMEM65 TMPRSS13 TNFRSF13C TRAPPC14 TRAPPC3 TRIB1 TTLL2 USP32 VPREB3 VSIG8 VWA3A ZC3H11C ZCCHC4 ZMYND10
ZNF132 ZNF324B ZNF471

Silenced gene: NUDT10
